Gene set: Tfam KD mouse GSE63767 sample 1074
Species: Mus musculus
Database: Enrichr library Gene Perturbations from GEO
Study: GSE63767
Set type: genes differentially expressed after knockdown, knockout, mutation or overexpression of the named gene
Resource: http://www.ncbi.nlm.nih.gov/geo/

Up-regulated or higher (350):
1700048O20Rik, 2410024N13Rik, 9930111J21Rik2, A630010A05Rik, Ackr3, Acp3, Adamts6, Adar, Adgrl3, Agrn, AI503316, AI607873, Ankfy1, Anks1b, Apod, Apol9b, Appbp2os, Arhgap6, Art2b, Ascc3, Atm, Atp10a, BC023105, BC030867, Bst2,
C2, Ca13, Cask, Casp12, Ccl2, Ccl5, Ccl7, Cd274, Cd34, Cd55, Cd59a, Cdo1, Cds1, Cenpw, Chek1, Chst11, Clec2d, Cmpk2, Cmtr1, Col6a3, Csprs, Cxcl10, Cxcl14, Cyp2b19, Daxx,
Dcbld2, Dcp2, Ddx24, Ddx60, Defb9, Dhrs9, Dhx58, Dkk2, Dkk3, Dtx3l, Ehhadh, Eif1ad7, Eif2ak2, Eif2s3x, Entpd1, Epha7, Erap1, Erdr1x, Ermard, Esco2, F2rl3, F630048H11Rik, Fbxo5, Flrt2, Foxf1,
Gap43, Gbp11, Gbp2, Gbp3, Gbp7, Gbp9, Gimap5, Gm12250, Gm14326, Gm4724, Gm4924, Gm5431, Gm7247, Gm829, Gmds, Gpr50, Gvin-ps3, Gvin1, Gvin2, Gvin4, H1f1, H1f3, H2-K1, H2-L, H2-M3,
H2-Q5, H2-Q6, H2-Q7, H2-T10, H2-T22, H2-T23, H2-T25, H4c11, Hells, Helz2, Herc6, Hoxc12, Hoxd4, Hs6st2, Ifi203, Ifi205, Ifi209, Ifi211, Ifi213, Ifi27l2a, Ifi27l2b, Ifi35, Ifi44, Ifi47, Ifih1,
Ifit1, Ifit1bl2, Ifit2, Ifit3, Ifit3b, Ifitm3, Igfbp5, Ighv3-6, Igsf10, Iigp1b, Iigp1c, Il1r1, Il1rl2, Rif1, Irf1, Irf7, Irf9, Irgm1, Irgm2, Isg15, Isg20, Itga4, Kat2b, Kdm5c, Kdm6a,
Kif24, Kif2c, Klra22, Klra4, Knl1, Krtap6-3, Lama4, Lgals3bp, Lgals8, Lgals9, Lpl, Lrrc17, Lum, Mab21l2, Magea13, Mansc1, Mastl, Mbd4, Mcf2, Meg3, Mettl24, Mir145a, Mir16-2, Mir192, Mir27a,
Mir300, Mir323, Mir377, Mir382, Mis18bp1, Mitd1, Mki67, Mlkl, Mmp10, Mmp13, Mmp3, Mov10, Mrgprf, Ms4a4c, Ms4a6b, Mx2, Mybl2, Nmi, N4bp1, Nampt, Ncapg, Neil3, Nell2, Nkx2-3, Nlgn2,
Nostrin, Npr3, Nrk, Nrn1, Nutm1, Oas1a, Oas1b, Oas1c, Oas2, Oas3, Oasl1, Oasl2, Ogfr, Or10d4, Or10v9, Or1j21, Or4x13, Or51ai2, Or5b124, Or5c1, Or5h23, Or6c66b, Or7c19, Or7g17, Or8b9,
P2ry10b, Parp11, Parp12, Parp14, Pbdc1, Pde1a, Pdgfra, Pgr, Phf11a, Phf11c, Phf11d, Phxr1, Pla2g7, Plac8, Plec, Plekhn1, Plppr5, Pml, Pnet-ps, Pnpt1, Ppm1k, Prdm1, Prl2c3, Prl3d3, Psmb10,
Psmb8, Psme2, Psme2b, Ptges, Pgf, Ptpn13, Ramp3, Rbm12b2, Rbm43, Rigi, Cck, Rnf114, Rnf135, Rnf213, Rpl39l, Rps13, Rsad2, Rtp4, Samd9l, Sema5a, Serpinb1a, Serpinb9, Serpinb9d, Serpinb9e, Serpinb9g,
Serping1, Sgo2a, Shisa5, Shox2, Skint8, Slc43a3, Slc7a3, Slco6d1, Slfn10, Slfn2, Slfn8, Snord53, Sorbs2, Sp100, Spag5, Stat1, Stat2, Stc1, Syt13, Tac1, Tap1, Tap2, Tapbp, Tas2r124, Tbx5,
Tdg, Tdrd7, Tet2, Tex24, Tfec, Tgtp1, Thbs2, Tlr3, Tmem106a, Tmsb15a, Tnfaip6, Tor1aip1, Tor1aip2, Tor3a, Trim12a, Trim12c, Trim14, Trim21, Trim25, Trim26, Trim30a, Trim30b, Trim30d, Trim30e-ps1, Trim34a,
Trim5, Trpc5, Try5, Tuba3b, U90926, Ube2l6, Usp18, Uts2b, Vmn1r171, Vmn1r203, Vmn2r129, Vmn2r71, Vmn2r81, Vnn1, Vstm2a, Vwa5a, Xaf1, Xist, Zbp1, Zc3hav1, Zfp36l1, Zfp607a, Zfp772, Znfx1, Zup1

Down-regulated or lower (250):
1600029O15Rik, 4833408A19Rik, Acsbg3, Actl11, Actrt1, Adam8, Adap2, Adgre1, AF251705, Aim2, Akr1c18, Aldh1a1, Aldh1l2, Alox5, Alox5ap, Ano1, Apoe, Arhgap25, Arid5b, Arl11, B9d2, BC016548, Bcl2a1a, Bcl2a1c, Bcl2a1d,
Blnk, Borcs7, C1qa, C1qb, C1qc, C1s2, C3ar1, C5ar1, C6, Capns2, Cavin4, Ccl3, Ccnq, Cd200r1l, Cd200r2, Cd247, Cd300ld, Cd33, Cd48, Cd53, Cd68, Cd72, Cd84, Cdk5rap1, Clec12a,
Clec4a1, Clec4a2, Clec4d, Clec5a, Coxfa4l3, Cpeb3, Crabp2, Crip2, Csf1r, Ctss, Cx3cr1, Cyth4, Ddc, Ddx3y, Defb23, Dnaaf6, Dock2, Efhd1, Eif1ad15, Eif2s3y, Emcn, Esam, Evi2a, Fcer1g, Fcgr2b,
Fcgr3, Fgf5, Folh1, Folr2, Frmd4b, Fshb, Fthl17f, Fyb1, G530011O06Rik, Galc, Gas6, Gdf6, Gm10493, Gm1322, Gm5592, Gm6020, Gpr84, Grpr, Gsdmcl-ps, Hcls1, Hpgd, Hpgds, Ifna6, Igf1, Igfbp3,
Igkv5-43, Igsf6, Inpp5d, Itgam, Itgb2, Kazald1, Kdm5d, Klf1, Klk1b7-ps, Klk8, Krt4, Krt7, Krt76, Krtap9-22, Laptm5, Lce1f, Lcp2, Lilrb4a, Lilrb4b, LOC637260, Lpcat2, Lpxn, Lrrc55, Lrrc7, Ly86,
Lyrm1, Lyz1, Lyz2, Mafb, Mcoln3, Mgat4a, Mgp, Milr1, Mir186, Mpeg1, Mpzl2, Mrc1, Mrgpra9, Mrgprx1, Ms4a2, Ms4a6d, Ms4a7, Msln, Myl1, Myot, Nckap1l, Ndufa1, Nme5, Nova2, Nppb,
Npy, Npy1r, Nrcam, Oas1e, Or10ad1c, Or10al5, Or11h23, Or2ag18, Or2l13, Or4c29, Or4k42, Or51h1, Or52e3, Or5ac21, Or6c206, Or6c217, Or7e168, Or9i14, P2ry13, P2ry6, Pdgfa, Pdk4, Perp, Pgap1, Pilra,
Pirb, Plek, Plxnc1, Polr3g, Pon1, Ppm1h, Pramel25, Prl5a1, Prss1l, Prss41, Psg16, R74862, Rac2, Rag2, Rapgefl1, Rgs18, Cd36, Scn3b, Selenop, Serpinb6b, Sh2d1b2, Sirpa, Slc11a1, Slc16a4, Slc7a8,
Snora33, Spa17, Spi1, Srgn, Sstr2, St6galnac1, Stab1, Stap1, Star, Stmn2, Susd3, Svs3b, Tbx4, Tceal5, Tceal6, Tcstv1a, Tgm2, Tlr13, Tlr7, Tlr8, Tmem178b, Tmem273, Tmem53, Lcp1, Trem1,
Trem2, Trf, Trpc5os, Tssk4, Tyrobp, Ubxn11, Uchl1, Ucp2, Upk1b, Upk3b, Uqcrh, Usp17lc, Uty, Vgll1, Vmn1r174, Vmn1r232, Vmn1r65, Vmn2r22, Vmn2r79, Wdfy4, Wfdc17, Xylt1, Zdbf2, Zmynd10, Zmynd15
